# Cloxacillin (sodium)_NCI-H23

Organism: Homo sapiens
Source: Harmonizome dataset Tahoe Therapeutics Tahoe 100M Perturbation Atlas
Set type: drug perturbation
Association: gene-drug perturbation associations by differential expression of gene following drug perturbation
Measurement: gene expression by RNA-seq

Cloxacillin (sodium) perturbation in NCI-H23 cell line (Tahoe Therapeutics)

Increased expression (100):
AKAP12, ITPR2, MCL1, ERO1A, ERRFI1, MDGA2, GBE1, COPA, AFF3, ZCCHC7, SCD, HIVEP2, HERC4, INTS6, AEBP2, GOLGB1, PRELID2, RAB7A, AGAP1, EIF4G3, YBX3, BRD2, KCNMA1, EEF1A1, PDE10A,
PRKCE, MYH9, KPNA4, FMNL2, TPM3, HSP90AB1, SND1, GFPT1, VMP1, CCNL1, AKAP9, MCTP1, MBD5, WNT2B, TLN1, PDLIM5, TRA2A, MACF1, CAMTA1, HNRNPC, EGR1, FOS, PRH1, HOMER1, ATXN1,
ZSWIM6, OSMR, EXT1, P4HB, ATP2A2, EIF2AK3, CNOT4, APLP2, OGA, NEK10, ZBTB1, DOCK5, SFPQ, WNK1, RBM39, DCAF8, GPATCH2L, ARIH1, ANO6, NABP1, JMJD1C, HNRNPA2B1, WWOX, IMMP2L, YAP1,
USP34, UMAD1, PYGL, HSPA8, RAB1A, SETX, SEC31A, PDIA3, HDAC4, HSPA9, SVIL, HSP90B1, SLC9A1, TRIP12, VPS13B, NDEL1, VCL, AGO3, EPC2, ATP11A, ATF6, DSCAM, MAGI2, FNIP1, ZNF638

Decreased expression (100):
- GAPDH (glyceraldehyde-3-phosphate dehydrogenase)
- TXNRD1 (thioredoxin reductase 1)
- VIM (vimentin)
- PTMA (prothymosin alpha)
- TMSB10 (thymosin beta 10)
- TFPI2 (tissue factor pathway inhibitor 2)
- PABPC1 (poly(A) binding protein cytoplasmic 1)
- TPI1 (triosephosphate isomerase 1)
- TOP2A (DNA topoisomerase II alpha)
- RPS21 (ribosomal protein S21)
- GRAMD1B (GRAM domain containing 1B)
- CALM2 (calmodulin 2)
- MYL12B (myosin light chain 12B)
- HSPA5 (heat shock protein family A (Hsp70) member 5)
- KCNQ5 (potassium voltage-gated channel subfamily Q member 5)
- CENPF (centromere protein F)
- RPL35A (ribosomal protein L35a)
- SRGAP1 (SLIT-ROBO Rho GTPase activating protein 1)
- RPL23 (ribosomal protein L23)
- MYL12A (myosin light chain 12A)
- RPL12 (ribosomal protein L12)
- PHF20 (PHD finger protein 20)
- MT2A (metallothionein 2A)
- ACTR2 (actin related protein 2)
- RPLP0 (ribosomal protein lateral stalk subunit P0)
- RPS8 (ribosomal protein S8)
- MKI67 (marker of proliferation Ki-67)
- NUCKS1 (nuclear casein kinase and cyclin dependent kinase substrate 1)
- RPL26 (ribosomal protein L26)
- RPL32 (ribosomal protein L32)
- BASP1 (brain abundant membrane attached signal protein 1)
- CBX3 (chromobox 3)
- RPL19 (ribosomal protein L19)
- RPLP1 (ribosomal protein lateral stalk subunit P1)
- DEK (DEK proto-oncogene)
- RPLP2 (ribosomal protein lateral stalk subunit P2)
- CSDE1 (cold shock domain containing E1)
- TPT1 (tumor protein, translationally-controlled 1)
- HMGA1 (high mobility group AT-hook 1)
- ZFR (zinc finger RNA binding protein)
- RPS27A (ribosomal protein S27a)
- XPO1 (exportin 1)
- RPS3 (ribosomal protein S3)
- SMC4 (structural maintenance of chromosomes 4)
- RPS24 (ribosomal protein S24)
- ARL6IP1 (ARL6 interacting reticulophagy regulator 1)
- LDHB (lactate dehydrogenase B)
- FTL (ferritin light chain)
- ATP5F1B (ATP synthase F1 subunit beta)
- RPS27 (ribosomal protein S27)
- PPP2R5E (protein phosphatase 2 regulatory subunit B'epsilon)
- NAP1L1 (nucleosome assembly protein 1 like 1)
- STAT1 (signal transducer and activator of transcription 1)
- RPL8 (ribosomal protein L8)
- CAVIN1 (caveolae associated protein 1)
- SINHCAF (SIN3-HDAC complex associated factor)
- RPL38 (ribosomal protein L38)
- RPL36A (ribosomal protein L36a)
- RPL34 (ribosomal protein L34)
- RPS29 (ribosomal protein S29)
- GATAD2B (GATA zinc finger domain containing 2B)
- TPX2 (TPX2 microtubule nucleation factor)
- S100A6 (S100 calcium binding protein A6)
- ASPM (assembly factor for spindle microtubules)
- PFN1 (profilin 1)
- RPS4X (ribosomal protein S4 X-linked)
- KLF6 (KLF transcription factor 6)
- PHIP (PHIP subunit of CUL4-Ring ligase complex)
- TRIO (trio Rho guanine nucleotide exchange factor)
- SLC25A36 (solute carrier family 25 member 36)
- CAP1 (cyclase associated actin cytoskeleton regulatory protein 1)
- THOC2 (THO complex subunit 2)
- HSP90AA1 (heat shock protein 90 alpha family class A member 1)
- RPL37 (ribosomal protein L37)
- NCAPD2 (non-SMC condensin I complex subunit D2)
- RPL11 (ribosomal protein L11)
- KIF18B (kinesin family member 18B)
- IGF2BP1 (insulin like growth factor 2 mRNA binding protein 1)
- EML4 (EMAP like 4)
- RPS15 (ribosomal protein S15)
- RPL31 (ribosomal protein L31)
- NCOA7 (nuclear receptor coactivator 7)
- SSB (small RNA binding exonuclease protection factor La)
- GNAS (GNAS complex locus)
- TM4SF1 (transmembrane 4 L six family member 1)
- NR6A1 (nuclear receptor subfamily 6 group A member 1)
- RPL5 (ribosomal protein L5)
- ANKRD28 (ankyrin repeat domain 28)
- KRT18 (keratin 18)
- CCND1 (cyclin D1)
- SGO2 (shugoshin 2)
- DENND5B (DENN domain containing 5B)
- WASF2 (WASP family member 2)
- SRPK2 (SRSF protein kinase 2)
- SBNO1 (strawberry notch homolog 1)
- CDC27 (cell division cycle 27)
- WSB1 (WD repeat and SOCS box containing 1)
- RPS19 (ribosomal protein S19)
- ACTG1 (actin gamma 1)
- SLC25A37 (solute carrier family 25 member 37)
